# Alzheimer's disease DOID-10652 human GSE36980 sample 524

Organism: Homo sapiens
Source: Enrichr library Disease Perturbations from GEO
Set type: genes differentially expressed in disease samples or models against controls
Resource: http://www.ncbi.nlm.nih.gov/geo/

Up-regulated or higher (308):
A2ML1, ABCG2, ABI3BP, ADAM20P1, ADAMTSL3, ADCY10P1, ADGRA3, ADH1B, AEBP1, AHNAK, AHSA2P, AKR1C1, AKR1C2, ANGPT1, ANKRD20A8P, AOAH, AP1G2, APLNR, APOC1, AQP1, ARHGAP11B, ARHGAP15, ARMC3, ART3, ASCL1,
ASPA, ATP6V1C2, BDH2, BGN, C1orf87, C4A, C6orf163, CA8, CALML4, CCDC144BP, CCDC190, CCNA2, CD109, CDR1, CDRT4, CENPC, CFAP47, CFH, CHDH, CLDN11, CLK1, COLEC12, COX7B, CTSH, CYP2C8,
CYP4F11, DLEU2L, DYNC2LI1, EDNRB, EFHB, EPB41L4A, EPCAM, EVI2B, F13A1, FABP4, FAHD2A, FAM153B, FAM86FP, FCGBP, FCGR2A, FCGR2B, FGL2, FMO2, FRZB, FSD2, FSHR, GABRE, GAFA3, GALNT15, GAPT,
GFAP, GJA1, GMPR, GOLGA8A, GOLGA8N, GSDMB, GSTM1, GSTM5, GYG2, H1-4, H2BC7, H2BC8, H3C11, HERC2P3, HHATL, HLA-DMB, HLA-DPA1, HLA-DRA, HSD17B13, HYDIN2, IFT74, IGHA1, IGHD, IGKC, IGLJ3,
IL13RA1, IL33R, ITGB3BP, ITGB4, JAKMIP3, JCHAIN, KAT2A, KATNBL1P6, KIAA1328, KIAA1958, KLRC4-KLRK1, LAMA4, LGR5, LINC00158, LINC00310, LINC00471, LMOD1, LOC100134868, LOC100288974, LOC100506990, LOC100996333, LOC389834, LOC400590, LOC401320, LOC441259,
LOC645188, LOC728323, LPCAT2, LRRC69, LRRC74BNL, LY75-CD302, LYVE1, LYZ, MALAT1, MEPE, METTL24, MIR137HG, MIR148B, MIR186, MIR29B2, MIR517C, MOG, MPZL2, MTLN, MUC20, NID1, NKTR, NPNT, NPY1R, NWD1,
OCLN, OLFML1, OMD, OPALIN, P2RX7, P2RY13, PAGE2, PAGR1, PCDHB4, PCID2, PCOLCE, PDE5A, PDGFRB, PEAK1, PFKFB2, PHYHD1, PLAC8, PLCE1, PLEKHH2, PLSCR4, PNISR, POC5, POLR2J3, POLR2J4, PTGR1,
PTPN20, PUS7L, PYGM, RAB29, RASA4, RBM5, RFTN2, RIBC2, RNASE1, RNASE2, RNASE2CP, RNU11, RPL26, RPPH1, RYR1, SATL1, SCARNA7, SCARNA9, SCFV, SCIN, SEM1, SEMA3A, SEMA3D, SFRP2, SIRPB2,
SLC14A1, SLC22A6, SLC25A18, SLC26A2, SLC47A1, SLF1, SNORA14A, SNORA14B, SNORA20, SNORA2A, SNORA36A, SNORA37, SNORA4, SNORA59A, SNORA62, SNORA75, SNORA80E, SNORD105, SNORD115-1, SNORD115-10, SNORD115-14, SNORD115-15, SNORD115-16, SNORD115-17, SNORD115-18,
SNORD115-19, SNORD115-20, SNORD115-22, SNORD115-24, SNORD115-25, SNORD115-27, SNORD115-28, SNORD115-31, SNORD115-32, SNORD115-33, SNORD115-34, SNORD115-35, SNORD115-36, SNORD115-38, SNORD115-39, SNORD115-40, SNORD115-41, SNORD115-42, SNORD115-43, SNORD115-44, SNORD115-5, SNORD115-6, SNORD115-7, SNORD115-8, SNORD115-9,
SNORD116-1, SNORD116-16, SNORD116-2, SNORD116-22, SNORD116-28, SNORD116-4, SNORD116-6, SNORD14C, SNORD24, SNORD32B, SNORD36B, SNORD45A, SNORD50A, SNORD57, SNORD64, SNORD74, SNRNP70, SPRR2B, STOM, SULT1A2, SYCP2L, SYTL4, TARP, TAS2R10, TAS2R20,
TAS2R31, TDRD9, TERC, TF, TJP2, TLR7, TMEM144, TMEM63A, TPTE2P3, TRANK1, TRGV5, UPK3BL1, USP32P2, VCAN, VNN2, VWA3A, WASH5P, WBP2NL, WHR1, ZC3H11A, ZDHHC11, ZIC1, ZNF138, ZNF514, ZNF577,
ZNF610, ZNF737, ZNF765, ZNF808, ZNF813, ZNF818P, ZNF83, ZNF846

Down-regulated or lower (292):
BDNF, ENSA, GBP3, SLC16A1, GDAP1L1, TIPARP, OR1L3, OR1L1, GPR26, OR2L13, C1orf54, PCSK1, TLCD1, LIPK, SLC60A1, GLP2R, SNORA16B, ISLR2, DUSP5, SERTAD4BP, OR2M2, FOSB, DUSP6, CA10, LGI2,
CHI3L2, EEIG2, AQP9, HCN1, GRIN2B, PLIN2, MSR1, STEAP4, OR2L8, MIR105-2, SLC10A5, OR14I1, GTF2H5, GPCPD1, RASGRP1, RAB33A, PRAF2, CTAGE1, THBS1, SORCS3, SLC6A17, SHISA6, PTDSS1, TNC, C2orf66,
MET, CACNG3, KLRC3, PTGS2, FOS, TSPYL5, ANGPTL4, SV2C, AP2M1, IFITM10, TTPAL, FABP3, CTXN3, ZNF300P1, EGR1, MAN1A1, ERVH-4, SPATA22, CBLN4, FGL1, MEIS3P1, NREP, LOX, GPR83, ATP6V1G2,
PDK4, NPY, LINC00312, NT5DC3, PRMT8, HBB, MT2A, SPRED1, CARTPT, AMTN, SERPINB8, IFT70B, ALLC, CCKBR, CERS3, SLFN14, IGSF9B, CTH, NNAT, KCNS2, OR2J3, H19, RASAL1, LDHA, GAD2,
HOMER1, TUBB2B, KLRC1, IGFBP7, FDXACB1, GBA1, CLLU1, SYT5, NCDN, KLF10, JUN, DBF4, RBP4, RERG, OR1Q1, NRG1, AP1S1, HS3ST2, GEN1, GSTT1, NDUFB3, TMPRSS11B, MFSD2A, PCYOX1L, STARD6,
OR4C12, SELE, NRXN3, TPTE, MAS1, GDI1, LYRM9, BLOC1S2, NRN1, VEGFA, HPCA, PNOC, OR4K15, PFN2, SPHKAP, ZFP36, CCL20, MARCHF3, S100A8, LAMP5, MCHR1, MSL3B, H2BC21, LHFPL6, SNORD114-2,
TAS2R43, OSTN, CHRNB2, ADRA1B, LOC727924, NKAIN1, RUMY1, FAM163B, CRHBP, LINC02901, PDYN, FJX1, GFRA2, OR2A25, VAMP2, PUS3, PLA2G2A, HIGD1B, RNU4-1, SERPINB3, SNORD13P1, SLC7A8, OR5K1, SERPINA3, TAGLN3,
NPTX2, SNORD73A, TIMP1, IFI6, TAC1, RAB15, STAC2, MDK, BCAT1, CYP1B1, SNORD116-18, TRIB1, MGP, KGD4, OPRPN, PPP1R3C, CXXC5, RERGL, MIR410, WIF1, IL34, MIRLET7C, CXCL10, LSM3, HTR2A,
PPME1, CHML, MMP3, OR2L2, SERPINB4, MIR133A1, ERO1A, PRRG4, OR1E2, NAMPT, CA12, SLN, HBA1, CALB1, MYL12A, PVALB, ARF4, FLJ42627, RPL7A, ORAI2, INPP5A, OR1S1, TRIM48, IL13RA2, ACVR1C,
TFRC, ROPN1, OR52K3P, MIR9-2HG, KCNK1, AREG, EGR4, FNDC9, FREM3, SNORD113-3, GREM2, SLC43A2, EFNA3, CDH13, LINGO1, CXCL9, ASPDH, POP1, VTRNA1-3, TECTB, DNAJB5, PCAT4, SCN3B, RNU4-2, SNORD78,
SULT1B1, NRSN1, LOC100507388, VGF, RNU5D-1, INHBA, CSRNP2, CAMLG, NPTXR, OR2AK2, KRTAP26-1, OR1J4, OR1J2, SST, SCG2, PDK3, PTP4A1, ODC1, TTYH3, DIO2, LINC00328, CNDP1, EFNB3, KCNIP3, WEE2-AS1,
IFI44L, CCDC196, SNORD20, PPP1R15A, NUS1P3, OR2M3, EGR3, SNORD43, NPAS4, EHD3, ACKR1, KDM7A, HMOX1, GSTT2B, PPEF1, EGR2, FSTL4

Study: GSE36980
